Gene set: ANKRD11
Species: Homo sapiens
Database: Enrichr library LINCS L1000 CRISPR KO Consensus Sigs
Set type: genes differentially expressed after knockdown, knockout, mutation or overexpression of the named gene
Resource: https://maayanlab.cloud/sigcom-lincs/#/Download

Up-regulated or higher (246):
ACKR1, ACOT7, ACP6, ACSL5, ADARB1, ADCY3, ADI1, AGGF1, AKAP8L, AKR7A2, ALDOC, ANXA6, AQP1, AQP3, ARHGEF12, AUTS2, B4GAT1, BDH1, C4BPA, CADM1, CBX1, CCDC47, CCL19, CCNF, CCR7,
CD82, CDC42EP4, CH25H, CHEK2, CHMP7, CHN1, CHN2, CHST2, CKB, CLCA2, CNR1, CNTNAP2, COCH, COL15A1, COL1A2, COL3A1, COL4A5, COL4A6, COL6A1, COL6A2, COL6A3, COL7A1, COL9A3, COPA, COPS7A,
CPS1, CRKL, CRTC3, CSE1L, CSRP2, CST3, CXCL13, CXCL14, CXCL9, DCPS, DCXR, DEFA5, DEFA6, DHRS11, DLK1, DMBT1, DMD, DNASE1L3, EFNA3, EGLN3, ENO2, ENPP2, EPHB2, ERBB2, ERBB3,
ETFB, ETHE1, EXOSC4, FABP1, FBXL12, FCGBP, FEZ1, FGFR2, FGFR3, FKBP10, FOXF1, FOXN3, FXYD1, GABRE, GANAB, GATM, GOLIM4, GPC3, GPM6A, GPM6B, HDAC1, HEPH, HEY1, HIC2, HK1,
HLA-DPA1, HLA-DPB1, HLA-DRA, HOXB2, HSD17B4, HSDL2, ID1, IGFBP2, IGSF3, IKBKE, IL13RA2, IL2RB, IL7R, IMPA2, INPP5A, ITPRID2, JCHAIN, KANK2, KCNJ2, KIF20A, KIF3B, KRT1, KRT5, LAGE3, LAMA4,
LAMP3, LANCL1, LAP3, LAPTM4B, LIG1, LIMA1, LMNB1, LMO4, LOXL1, LYPD3, MAGEA1, MAGEA12, MAGEA3, MAGEA6, MAOA, MAP2K6, MCM2, MCM5, METTL8, MRPL12, MTMR4, NBL1, NDRG3, NEFH, NELL2,
NES, NETO2, NID1, NKX3-1, NR2F1, NRN1, NTRK2, NUCKS1, NUP85, OGFOD3, OLFM1, OLFM4, OXCT1, PBX1, PBX3, PCDH9, PCGF2, PCOLCE, PDE2A, PDGFC, PDLIM1, PDZD2, PFKL, PHB2, PIP4K2B,
PLTP, PMP22, PRAME, PRDX2, PRKAR1A, PRKCA, PRMT1, PRPF19, PRSS21, PSMD3, PTCH1, PTPRZ1, RAD23B, RASIP1, RCAN2, REEP1, RELB, RNF167, ROBO1, RPN2, RPS4Y1, RPS5, RPS6KA5, RTN1, S100A2,
S100B, SDC2, SELENBP1, SELENOP, SERPINI1, SFTPC, SHOX2, SIDT2, SLC16A1, SLC25A1, SLC37A4, SLC5A6, SLC6A15, SLC6A8, SMAD1, SMARCD2, SMTN, SORD, SOX9, SPARC, SPEN, SRD5A1, SRSF1, SSBP2, STEAP3,
SUB1, SYNGR3, TGFBI, THAP7, TIMELESS, TMEM158, TMEM45A, TNC, TP63, TPI1, TPX2, TSKU, VPS72, VWF, WFDC1, WNT5A, XPO7, ZNF266, ZNF395, ZNF589, ZNF652

Down-regulated or lower (248):
ZBTB20, PKP2, FIS1, KRT81, HEBP2, COMP, RGS2, ASCL1, MYO6, NEDD9, PTEN, MBP, STIMATE, BGN, MICAL2, RERGL, ADGRG2, SMURF2, SULF1, HBD, PTK2B, MORC4, AEBP1, CEACAM8, MMP7,
EMX2, CRYAB, KLF6, MGAT4A, SCN3A, ZDHHC6, RAP2B, CYBA, CLDN4, ATF3, CXCL8, PPIF, INHBA, ADAM9, LXN, CASP10, FRK, CILP, HSPB8, CRISP3, HSPA6, VTCN1, TSPYL5, MSMB, NR2C1,
MNDA, HTR2B, MAP2, RABGGTB, CTSD, CYP24A1, GPX3, AMIGO2, IPO13, HTATIP2, YPEL5, ESR1, ATP5MG, EPCAM, PAWR, UBE2L6, ARMCX1, S100A12, CYP1B1, GOLT1B, DNALI1, TYROBP, ANXA1, CKS2, NT5C2,
VAMP8, RBP4, CDH1, PLAU, TACSTD2, TTC39A, ALDH1A1, TRAPPC6A, CD55, STC2, GDF15, SERPINB1, ABAT, MUC5B, RGS10, ANKRD1, ARHGDIB, ENPP1, NOTCH1, G0S2, ARL4C, AKAP12, PDZK1, SPP1, TIAL1,
ADIPOQ, ARC, SCGB2A1, PTPRE, SGK1, SPINT2, COL10A1, COL11A1, KRT7, PPFIBP1, CYBB, LEPROT, S100A8, PTX3, HTRA1, FXYD2, MFAP5, SCGB1D2, NINJ2, ASS1, LAT2, PERP, AGTR1, S100P, CCN2,
SHB, GADD45A, IER5, CHAC1, TMEM126B, MAP7, SLC38A6, CST1, SLCO4C1, MYBL1, CTBP2, SPON2, GALNT14, HGD, ANKRD11, STEAP1, GALNT3, SLC6A14, EIF3A, MYB, UFM1, PTGER3, ADIRF, ASPN, PLK2,
RAP2A, NPC2, TGFA, ZFPM2, PLAAT1, CAPN1, KLF2, TESC, E2F2, TPD52L1, CLDN10, CLDN7, MERTK, PXDN, PLXNC1, ANXA3, BAMBI, PLEKHM1, LCN2, SLC38A1, SFRP4, LYPD1, GABRP, FABP4, STK38,
CDKN1A, NOX4, HSPA1A, KCNJ16, NPY1R, AMDHD2, SLC16A4, CHI3L1, BHLHE41, LILRA2, FCN1, ATP6V1C1, CLEC11A, AMOTL2, DAPK1, BPIFA1, CITED2, ARMCX2, THBS4, S100A9, ELANE, KHDRBS3, KRT23, BEX4, PROM1,
LST1, NR0B1, RRAGC, PHLDA2, AREG, THBS1, MUC4, BBOX1, SLC17A3, PPM1A, CCNL1, PLAAT3, SIRPA, ABLIM1, STX3, QPCT, SERPINA5, ARHGAP29, AOC1, ICAM2, PAPSS2, THBS2, PLN, DOK5, ITGAM,
SCAF4, CDV3, CXCL5, TFPI2, ESM1, TREM2, SCGB2A2, PYCARD, MSLN, MPO, PLAAT4, CLDN3, AKAP9, NAMPT, FZD6, LYN, CLIC5, KRT19, ADGRF5, RBM47, PPBP, GULP1, CST6
